Gene set: CPC001 PC3 24H-heat hydrochloride-10.0
Species: Homo sapiens
Database: Enrichr library LINCS L1000 Chem Pert
Set type: genes differentially expressed after treatment with a drug or compound
Resource: https://clue.io/

Up-regulated or higher (13):
CHCHD7, CLCNKB, HDC, HNRNPL, PGAM1, PPP2R5D, ZNF783, ZNF787, ZNF79, ZNF821, ZNHIT2, ZNHIT3, ZNHIT6

Down-regulated or lower (2):
ATXN1, IL6ST
